CRCGN008_HEPG2_24H:H17
Homo sapiens, Harmonizome dataset Carcinogenome Chemical Perturbation Carcinogenicity Signatures

(2s)-2-amino-4-(ethylsulfanyl)butanoic acid 1.34 um perturbation at 24 h in HEPG2 (Carcinogenome)

Set type: small molecule perturbation
Association: gene-small molecule perturbation associations by differential expression of gene following small molecule perturbation
Measurement: gene expression by L1000 assay

Increased expression (40):
- CHN1 (chimerin 1)
- RPP38 (ribonuclease P/MRP subunit p38)
- ZNF589 (zinc finger protein 589)
- PPARG (peroxisome proliferator activated receptor gamma)
- ADRB2 (adrenoceptor beta 2)
- MAMLD1 (mastermind like domain containing 1)
- CBR3 (carbonyl reductase 3)
- SLC27A3 (solute carrier family 27 member 3)
- NOTCH1 (notch receptor 1)
- PACSIN3 (protein kinase C and casein kinase substrate in neurons 3)
- MYLK (myosin light chain kinase)
- PLSCR3 (phospholipid scramblase 3)
- HLA-DRA (major histocompatibility complex, class II, DR alpha)
- CDPF1 (cysteine rich DPF motif domain containing 1)
- GATA3 (GATA binding protein 3)
- ABHD6 (abhydrolase domain containing 6, acylglycerol lipase)
- PLSCR1 (phospholipid scramblase 1)
- VAV3 (vav guanine nucleotide exchange factor 3)
- CEBPZ (CCAAT enhancer binding protein zeta)
- METRN (meteorin, glial cell differentiation regulator)
- SSBP2 (single stranded DNA binding protein 2)
- GATA2 (GATA binding protein 2)
- PTGDS (prostaglandin D2 synthase)
- CYCS (cytochrome c, somatic)
- BPHL (biphenyl hydrolase like)
- JCHAIN (joining chain of multimeric IgA and IgM)
- LPL (lipoprotein lipase)
- EHD4 (EH domain containing 4)
- PFDN2 (prefoldin subunit 2)
- RRS1 (regulator of ribosome synthesis 1)
- CRK (CRK proto-oncogene, adaptor protein)
- DNPH1 (2'-deoxynucleoside 5'-phosphate N-hydrolase 1)
- PJA1 (praja ring finger ubiquitin ligase 1)
- WDTC1 (WD and tetratricopeptide repeats 1)
- CXCL12 (C-X-C motif chemokine ligand 12)
- HYOU1 (hypoxia up-regulated 1)
- UAP1 (UDP-N-acetylglucosamine pyrophosphorylase 1)
- ITGB7 (integrin subunit beta 7)
- PDE8B (phosphodiesterase 8B)
- GPM6B (glycoprotein M6B)

Decreased expression (40):
- IARS2 (isoleucyl-tRNA synthetase 2, mitochondrial)
- OXA1L (OXA1L mitochondrial inner membrane insertase)
- NUP85 (nucleoporin 85)
- FASTKD5 (FASTK mitochondrial RNA regulator 5)
- SLC25A13 (solute carrier family 25 member 13)
- ALDH1A1 (aldehyde dehydrogenase 1 family member A1)
- PCNA (proliferating cell nuclear antigen)
- ACAA1 (acetyl-CoA acyltransferase 1)
- HLA-DMA (major histocompatibility complex, class II, DM alpha)
- CCNB2 (cyclin B2)
- PKIG (cAMP-dependent protein kinase inhibitor gamma)
- WASHC4 (WASH complex subunit 4)
- HMGCS1 (3-hydroxy-3-methylglutaryl-CoA synthase 1)
- ST6GALNAC2 (ST6 N-acetylgalactosaminide alpha-2,6-sialyltransferase 2)
- HSPA8 (heat shock protein family A (Hsp70) member 8)
- DNTTIP2 (deoxynucleotidyltransferase terminal interacting protein 2)
- CASP7 (caspase 7)
- SNX11 (sorting nexin 11)
- EIF4A3 (eukaryotic translation initiation factor 4A3)
- E2F8 (E2F transcription factor 8)
- MLH1 (mutL homolog 1)
- TXNDC9 (thioredoxin domain containing 9)
- ZW10 (zw10 kinetochore protein)
- RPL37 (ribosomal protein L37)
- MED17 (mediator complex subunit 17)
- CTNNAL1 (catenin alpha like 1)
- EXOSC10 (exosome component 10)
- TOPBP1 (DNA topoisomerase II binding protein 1)
- DTD1 (D-aminoacyl-tRNA deacylase 1)
- MRPS7 (mitochondrial ribosomal protein S7)
- GATA4 (GATA binding protein 4)
- PSPC1 (paraspeckle component 1)
- LIPC (lipase C, hepatic type)
- PANX1 (pannexin 1)
- SUMO4 (small ubiquitin like modifier 4)
- ALKBH1 (alkB homolog 1, histone H2A dioxygenase)
- RFK (riboflavin kinase)
- AKAP10 (A-kinase anchoring protein 10)
- DDX3Y (DEAD-box helicase 3 Y-linked)
- ADAM2 (ADAM metallopeptidase domain 2)
